CPC010 MCF7 24H-BRD-K82384352-10.0
Homo sapiens, Enrichr library LINCS L1000 Chem Pert

Set type: genes differentially expressed after treatment with a drug or compound
Resource: https://clue.io/

Up-regulated or higher (45):
- ABCA6 (ATP binding cassette subfamily A member 6)
- ADA (adenosine deaminase)
- ADCK2 (aarF domain containing kinase 2)
- ADH5 (alcohol dehydrogenase 5 (class III), chi polypeptide)
- ALPG (alkaline phosphatase, germ cell)
- AOX1 (aldehyde oxidase 1)
- APEH (acylaminoacyl-peptide hydrolase)
- AQP1 (aquaporin 1 (Colton blood group))
- ART3 (ADP-ribosyltransferase 3 (inactive))
- ATXN7L1 (ataxin 7 like 1)
- BATF (basic leucine zipper ATF-like transcription factor)
- BHLHE40 (basic helix-loop-helix family member e40)
- CAPG (capping actin protein, gelsolin like)
- CASKIN2 (CASK interacting protein 2)
- CBFA2T2 (CBFA2/RUNX1 partner transcriptional co-repressor 2)
- CBLL1 (Cbl proto-oncogene like 1)
- CDC14A (cell division cycle 14A)
- CDHR1 (cadherin related family member 1)
- CEP104 (centrosomal protein 104)
- CEP85 (centrosomal protein 85)
- CLN3 (CLN3 lysosomal/endosomal transmembrane protein, battenin)
- CRB1 (crumbs cell polarity complex component 1)
- CTRB2 (chymotrypsinogen B2)
- DSG2 (desmoglein 2)
- DYRK1B (dual specificity tyrosine phosphorylation regulated kinase 1B)
- ERO1B (endoplasmic reticulum oxidoreductase 1 beta)
- FGA (fibrinogen alpha chain)
- FKBP1A (FKBP prolyl isomerase 1A)
- G3BP2 (G3BP stress granule assembly factor 2)
- H3C3 (H3 clustered histone 3)
- IDUA (alpha-L-iduronidase)
- IFNA2 (interferon alpha 2)
- ITGB5 (integrin subunit beta 5)
- JPT2 (Jupiter microtubule associated homolog 2)
- L1CAM (L1 cell adhesion molecule)
- LMO4 (LIM domain only 4)
- MARS1 (methionyl-tRNA synthetase 1)
- MVB12B (multivesicular body subunit 12B)
- NPM1 (nucleophosmin 1)
- NPRL3 (NPR3 like, GATOR1 complex subunit)
- PPP2R5D (protein phosphatase 2 regulatory subunit B'delta)
- RENBP (renin binding protein)
- SNCA (synuclein alpha)
- USP14 (ubiquitin specific peptidase 14)
- WSB1 (WD repeat and SOCS box containing 1)

Down-regulated or lower (40):
- ARAP2 (ArfGAP with RhoGAP domain, ankyrin repeat and PH domain 2)
- ARHGDIB (Rho GDP dissociation inhibitor beta)
- ATF4 (activating transcription factor 4)
- CDC16 (cell division cycle 16)
- CDK10 (cyclin dependent kinase 10)
- CES3 (carboxylesterase 3)
- CHD3 (chromodomain helicase DNA binding protein 3)
- CNOT8 (CCR4-NOT transcription complex subunit 8)
- COL4A3 (collagen type IV alpha 3 chain)
- CXCR3 (C-X-C motif chemokine receptor 3)
- DNAH3 (dynein axonemal heavy chain 3)
- DOCK6 (dedicator of cytokinesis 6)
- DSP (desmoplakin)
- EBP (EBP cholestenol delta-isomerase)
- ECEL1 (endothelin converting enzyme like 1)
- ELK4 (ETS transcription factor ELK4)
- ESRRA (estrogen related receptor alpha)
- FXYD3 (FXYD domain containing ion transport regulator 3)
- GFI1B (growth factor independent 1B transcriptional repressor)
- GPLD1 (glycosylphosphatidylinositol specific phospholipase D1)
- GRK3 (G protein-coupled receptor kinase 3)
- HBB (hemoglobin subunit beta)
- HNRNPC (heterogeneous nuclear ribonucleoprotein C)
- IFI44L (interferon induced protein 44 like)
- LAGE3 (L antigen family member 3)
- LPGAT1 (lysophosphatidylglycerol acyltransferase 1)
- LSR (lipolysis stimulated lipoprotein receptor)
- MAN2B1 (mannosidase alpha class 2B member 1)
- MAP2K2 (mitogen-activated protein kinase kinase 2)
- MTMR7 (myotubularin related protein 7)
- NCR3 (natural cytotoxicity triggering receptor 3)
- NUP188 (nucleoporin 188)
- PIN1 (peptidylprolyl cis/trans isomerase, NIMA-interacting 1)
- PTPN21 (protein tyrosine phosphatase non-receptor type 21)
- RETREG2 (reticulophagy regulator family member 2)
- TSPAN6 (tetraspanin 6)
- WASF3 (WASP family member 3)
- WASHC3 (WASH complex subunit 3)
- ZC2HC1C (zinc finger C2HC-type containing 1C)
- ZXDC (ZXD family zinc finger C)
